# CPC006 NCIH1836 6H-sirolimus-10.0

Organism: Homo sapiens
Source: Enrichr library LINCS L1000 Chem Pert
Set type: genes differentially expressed after treatment with a drug or compound
Resource: https://clue.io/

Up-regulated or higher (72):
IFNGR1 TBC1D1 PPARG CD55 DDR2 NUDT21 RNF34 ANKRD12 ZNF10 HSPA1A ZNF91 ADM ASGR1 MELK COPZ2 TM4SF1 RBM15B CHIT1 BAZ2A ASRGL1 ADH5 C6orf62 CD81 TUBB6 STXBP2
CEP76 RAC2 APEH OR10J1 CROCC HAVCR1 ADCY2 TMEM97 FRS2 FDFT1 BMAL1 ZNF821 CTRB2 POLR3F LAMB4 MIR9-1HG COL8A2 CDHR1 ATN1 C5 BUB1 ITGB3 KIRREL1 CYLD INVS
CRTC1 RPL31 SYNGR3 SRC SNCA ERLIN1 CTF1 ZNF862 FMO2 DTNA ASB4 PTK2B PODXL AQP1 SLC30A10 VIPAS39 PRCP ZNF83 FN1 JPT2 BTF3P11 CLN3

Down-regulated or lower (28):
- ADCK2 (aarF domain containing kinase 2)
- WASHC3 (WASH complex subunit 3)
- DTNB (dystrobrevin beta)
- IL16 (interleukin 16)
- HNRNPL (heterogeneous nuclear ribonucleoprotein L)
- BCAT1 (branched chain amino acid transaminase 1)
- CLEC1B (C-type lectin domain family 1 member B)
- GINS2 (GINS complex subunit 2)
- ALDH9A1 (aldehyde dehydrogenase 9 family member A1)
- ALDOA (aldolase, fructose-bisphosphate A)
- TBC1D9 (TBC1 domain family member 9)
- AIMP2 (aminoacyl tRNA synthetase complex interacting multifunctional protein 2)
- AFF1 (ALF transcription elongation factor 1)
- HLTF (helicase like transcription factor)
- PDE4DIP (phosphodiesterase 4D interacting protein)
- EP400 (E1A binding protein p400)
- ALDH6A1 (aldehyde dehydrogenase 6 family member A1)
- C1QB (complement C1q B chain)
- NRF1 (nuclear respiratory factor 1)
- ASGR2 (asialoglycoprotein receptor 2)
- FGA (fibrinogen alpha chain)
- BBIP1 (BBSome interacting protein 1)
- GMNN (geminin DNA replication inhibitor)
- APOC4 (apolipoprotein C4)
- AP1M2 (adaptor related protein complex 1 subunit mu 2)
- ACKR4 (atypical chemokine receptor 4)
- ATP2B1 (ATPase plasma membrane Ca2+ transporting 1)
- IDH2 (isocitrate dehydrogenase (NADP(+)) 2)
